Gene set: Epidermal Activates Β-Catenin Integrin-Linked GSE121697 1
Species: Homo sapiens
Database: Enrichr library RNAseq Automatic GEO Signatures Human
Study: GSE121697
Set type: genes differentially expressed between conditions of a GEO RNA-seq study

Up-regulated or higher (250):
ABHD2 ABL1 ABTB3 ACKR3 ACSL4 ADAM12 ADAMTS1 ADAMTS5 ADGRA3 ADGRG1 ADGRL4 AHI1 ANGPTL4 ANKH ANKRD29 ANPEP ANXA10 APCDD1L ARMCX2 ARRDC2 BAALC BDKRB1 BDKRB2 BHLHE40 BMERB1
BMP2 BMP6 BZW1 CA2 CAMKK1 CCKAR CD276 CDCP1 CDON CHCHD7 CHMP1B CLMP CMKLR1 COL22A1 COL5A3 COL6A3 COL7A1 CRABP2 CREB3L2 CRLF1 CSGALNACT1 CSRP1 CTNNB1 CTSL CUL4B
CXCL3 CXCL5 CXCL6 CXCL8 DCBLD2 DIRAS3 DLX3 DUSP1 DUSP4 DUSP6 EDEM3 EDIL3 EFHD2 EGR1 EGR3 EPAS1 EREG ERGIC1 ERRFI1 ESM1 ETV1 FAM107B FGF18 FGL2 FMNL2
FOXQ1 FURIN FZD8 GALNT1 GALNT15 GALNT18 GALNT5 GAS1 GEM GFPT2 GJA1 GK GLIPR1 GLUL GNG11 GPAT3 GPRC5A GPX3 GRB14 HAS1 HAS2 HGF HMGA1 HS3ST3A1 HSPH1
ID1 ID3 ID4 IER3 IGF1 IGFBP1 IGFBP4 IL11 IL1B IL33 IL33R INHBA INSIG1 IRS1 ISLR ISM1 ITGA2 ITGA5 ITPRIP JARID2 JUNB KCNMA1 KCTD12 LAMA3 LAMA4
LAMC2 LIF LXN MALL MAP3K4 MAP4K4 MAT2A MCL1 MEDAG MMP14 MMP16 MRPS6 MT1E MT1X MT2A NBL1 NBPF10 NBPF14 NEGR1 NIBAN2 NID2 NOTCH2 NOTCH3 NPC1 NR4A1
NRIP1 NT5E P3H2 P4HA3 PAM PC PCSK1 PDE3A PDE4B PDE4D PDE7B PDLIM4 PDZRN3 PENK PFKP PGF PGM2L1 PHLDA1 PHLDB1 PID1 PITPNC1 PLA2G4A PLA2R1 PLAT PLAUR
PMEPA1 PORCN PPFIBP1 PPP1R14C PPP1R3C PPP3CA PRG4 PSD3 PTGER2 PTGES PTGFR PTGS1 PTGS2 PTHLH PTP4A1 PYGB RAB27B RAB31 RARG RASSF8 S100A16 SAMD11 SCUBE3 SEC14L2 SEMA4C
SERPINB2 SERPINE2 SFRP1 SH2B3 SIK2 SLC12A6 SLC16A4 SLC20A1 SLC2A13 SLC38A5 SLC39A14 SLC5A3 SLC6A6 SLC7A8 SMIM3 SMOX SNAI1 SPHK1 SPOCD1 SPON1 SPRY2 SPRY4 SPTLC3 SSBP3 ST3GAL1
STC1 STX1A SYNPO SYT12 TBX3 TCF7 TFPI TFPI2 TGFB1 TGFB3 THBD TIMP1 TIMP3 TMEM158 TNFRSF10D TOMM34 TSC22D1 TSHZ2 TUBB3 UBE2E3 VEGFA WLS WNT5A WWTR1 ZNF385D

Down-regulated or lower (250):
AARS1, ABI3BP, ACAN, ACTB, ACTG1, ADGRA2, ADM, AHNAK2, AJUBA, ALCAM, ALDH1L2, ALPK2, AMIGO2, ANGPTL7, ANLN, ANXA2, ARHGAP11A, ARHGAP29, ARHGAP35, ARID5B, ARNT2, ASNS, ASPM, ATF4, ATF5,
ATP8B1, BLOC1S5-TXNDC5, BUB1B, C1orf198, C1QTNF5, C3, CALD1, CALM2, CALM3, CAMK2D, CAP2, CAV1, CAVIN1, CCBE1, CCDC80, CCDC85B, CCL2, CCN1, CCN2, CCN3, CCNA2, CDC20, CDC42EP3, CDH2, CDKN1A,
CEMIP, CENPF, CEP55, CHAC1, CITED2, CLDN11, CMKLR2, CNN2, CNN3, COL12A1, COL16A1, COL1A2, COL3A1, COL8A1, CPED1, CRIM1, CSF1, CYTH3, DAB2, DACT1, DAPK1, DCLK1, DDAH1, DEK, DKK1,
DLC1, DPP4, DPYSL2, DRAM1, EFEMP1, ENO1, EPG5, ETS1, F2R, F3, FADS2, FAM43A, FBLN1, FBLN5, FBN1, FGF5, FHL1, FLNA, FLNB, FN1, FNDC1, FRMD6, FST, FTH1, FTL,
GADD45A, GALNT10, GARS1, GAS6, GATA6, GLS, GNB4, GPR176, GRAMD2B, GREM1, H2AZ1, HEG1, HMGB2, HMGN2, IPO5, IQGAP3, IRAK1, ITGA11, ITGB2, ITGB8, ITGBL1, JADE1, JCAD, KCNK2, KCNQ5,
KIF11, LACC1, LMNB1, LMNB2, LMO7, LOX, LOXL4, LRRC2, LTBP2, LUM, MARCHF4, MARS1, MBNL1, ME1, MEGF6, MEOX2, MEST, MFAP5, MKI67, MKX, MME, MOCOS, MSC, MSRB3, MTCH1,
MTHFD2, MYBL1, MYBL2, MYO1B, NCAPG2, NEK7, NFE2L1, NGF, NIBAN1, NQO1, NR3C1, NREP, NUPR1, OSBPL8, PALLD, PALM2AKAP2, PCK2, PDE1C, PDE5A, PDLIM2, PEA15, PEAK1, PFN1, PHF19, PHGDH,
PI16, PLCD3, PLCE1, PLCL1, PLK1, PLK2, POSTN, PRC1, PSAT1, PTGIS, PTTG1IP, PTX3, PXDC1, RAD21, RBMS3, RECK, RGMB, RNF150, RRAD, RRAS2, RTN4, S100A10, SEL1L3, SEMA3C, SEPTIN11,
SERPINE1, SESN2, SLC1A5, SLC38A1, SLC38A2, SLC39A8, SLC43A2, SLC44A2, SLC4A7, SLC7A11, SLIT2, SNX18, SOD2, SORT1, SSTR1, STAT1, STC2, STOM, SULF1, SVEP1, SYNE1, TAGLN, TBC1D2, TBL1XR1, THBS1,
TMEM43, TMEM47, TMPO, TMSB4X, TNFAIP6, TNFRSF11B, TNPO1, TNS3, TOX, TPD52L1, TPM1, TPX2, TRIP13, TSEN15, TUBA1B, TUBB, TUBB6, TXNIP, TXNRD1, TYMS, VCAM1, VCL, VDR, VGLL3, ZFAND5
